GSE131320 Ctrl-vs-IL-1OE 24Hr Hs Islet
Homo sapiens, Enrichr library Diabetes Perturbations GEO 2022

Study: GSE131320
Set type: genes differentially expressed in disease samples or models against controls
Resource: https://appyters.maayanlab.cloud/#/Gene_Expression_T2D_Signatures

Down-regulated or lower (229):
CCL28 DAPP1 CXCL8 EPS8L3 TAAR1 ZFY CRHR1 FGA PROM1 INHBA MTNR1A TREM1 CHI3L2 IL18R1 LBP MT1F HAVCR1 AQP9 CASP5 PRG4 CSN3 EDNRB SPRR1B IL6 MMP9
SDR16C5 CXCL5 HPX BPIFA1 AANAT EIF1AY GLYATL1 TNIP3 G0S2 SAA2-SAA4 ZC3H12A CCL3L3 HS3ST1 IL24 SLC6A14 SPRR2A TNF S100A9 WFDC5 IL18BP PPBP CSF1 IER3 GPR87 NFKBIZ
OXTR LIF FFAR2 TNFSF18 ORM2 CSF3 CCL4 CLEC4E PIGR IL7 FGB ANXA1 PLA2G2F CYP21A2 NIPAL4 BATF2 CEBPD SOCS1 PTAFR SELE TDO2 ORM1 IL33 CXCR5 CFHR3
NCCRP1 CXCL2 TRIM6-TRIM34 EBI3 SAA1 FGF2 IP6K3 UCN2 HRH3 PTGES TRIM15 ASB2 CSF2 SLC7A11 PLA2G4E CCL8 RPS4Y1 FAM221B BEST1 SLC5A5 IL17C SOD2 ADAMTS9 TGM2 CCL5
IL17RB STEAP4 DDX3Y F2RL2 CCL22 HAS1 VNN1 PAEP IL1A PTGS2 FCRL4 ERFE SCARA5 S100A7 TSLP EIF3CL SAA2 NAMPT IL7R BATF3 C8B IL4I1 RHCG CP DDIT4L
SHOX2 SCN7A PI3 MMP10 CCL19 TYRP1 IL20 SNCAIP NFKBIA SLC26A4 NETO1 CXCL3 DNTT IGFBP3 CCL3 MEDAG SERPINB4 SERPINB7 IL11 PAPPA LCN2 PI15 DEFB4B GFRA2 SEMG1
GAL ROS1 TRIM31 IL23A TMEM154 APOB PIP PIM2 ICAM4 WNT2 BMP3 C1QL4 PDPN HLA-DRB4 SAA4 CCL20 SLC30A2 SCNN1B CACNA1E TLL2 DMBT1 BIRC3 HAS2 PGLYRP4 FEZ1
C2CD4A SLPI HSD11B1 GCNT3 AWAT2 NEURL3 TACR1 STEAP1 AMBN NLGN4Y TNC ENKUR RSPO3 NDP COL7A1 GBP2 BAALC CR2 FGG CLIC5 SP6 MT2A S100A8 CPXM1 ZG16B
MEPE ICAM1 EXOC3L4 MMP12 ICAM5 WNT6 IL1B POU2F2 CXCL1 FCRLA FDCSP SPRR2D GK RND1 MFSD2A CD274 LILRA3 OVGP1 CA8 SNPH IL36G MMP3 CXCL6 FCAMR KMO
RAD21L1 UROC1 DEFB4A SERPINB3
